Organism: Homo sapiens
Source: Harmonizome dataset LINCS L1000 CMAP CRISPR Knockout Consensus Signatures
Set type: gene perturbation
Association: gene-gene associations by differential expression of gene A following perturbation of gene B
Measurement: gene expression by L1000 assay

Increased expression (250):
LSM5, MX1, CA2, ISG15, IFI6, HMOX1, IFIT1, WDR7, IFI27, CHAC1, IFI44L, MYRF, CXCL10, AHNAK2, PLAAT3, BMP4, MFAP5, ADO, GREM1, KRT14, KLF6, DDX60, UBE2L6, TIMM22, IRF7,
PARP12, INAVA, IFIT3, ASS1, GULP1, SST, TAP1, IER5, OAS1, LAMB3, CD55, WSB1, F2RL1, RPS27L, HSPA1A, OAS3, POSTN, CDKN1A, MVP, TNFRSF10B, PLK2, GOLGA8A, NEAT1, OSBPL3, OAS2,
HERC6, AKR1B1, RRAGC, XAF1, CRYAB, CASP2, RIGI, NVL, ZMAT3, PLAU, EGR2, CCND3, LAMC2, IFI44, PIEZO2, HERPUD1, DEGS1, SERTAD2, INHBA, PFKP, OSBPL1A, EFNA1, DOCK9, TRIM22, IRF9,
FOXO1, CXCL11, RSAD2, SMAD7, SP100, MET, SNAI2, SLC7A11, GCNT3, HSPA6, MYC, INPP4B, GPR137B, PHLDA2, BST2, ANXA4, SPATA20, SLC2A6, CHST15, MATN2, RTP4, GAS6, ZEB2, SLC31A2, AMOTL2,
PSMB8, SAMD9, RHOF, C21orf91, NPC1, MEF2C, FA2H, SFN, DNAJB2, OPTN, TMPRSS4, IL32, EVI2A, POU2AF1, NXN, FBXW7, ADAMTS5, OASL, SS18, KLK11, ELF4, SLC30A1, ACOT9, MAP1LC3B, ANO1,
ZCCHC2, AKAP9, TUFT1, DUSP4, H2BC5, CTSA, IRF4, BIK, PTPRE, MX2, AKAP8, ALDH7A1, FEZ1, HCP5, MT1X, ZNF706, GADD45A, SLC38A1, WASL, PCBP4, AMIGO2, RELB, TRIB1, WASHC4, KRT17,
CA12, CCL8, AIM2, MYO10, NUPR1, HERC5, HOXB6, CMAHP, PPCS, NBPF10, EGFL6, ANKRD11, ZNF91, ANKRD12, GSTP1, IGF2R, VAMP1, OLFML2A, HOXB7, DUSP7, MTDH, HLA-F, EIF2S3, HBEGF, FGFR1,
THBS2, PLK3, KLK10, POLDIP2, SLAMF7, UVRAG, HOMER3, TMEM140, SLC20A1, LIF, ZFPM2, COL16A1, ASPA, RAB11FIP1, CYTIP, COG7, RNF125, IFIH1, CXCL14, PAN2, MICB, SLC4A2, JUP, ACSL1, AMDHD2,
DMXL2, MYOF, SLC38A2, SECISBP2L, AHNAK, NFKBIA, CTSD, DSP, VPS4B, STAT1, ZKSCAN1, MXRA5, CRABP2, GLA, KRT7, TIPARP, CLEC2B, WARS1, AKAP12, CDA, CTSL, ZBTB1, KLF5, LGALS3BP, NAV3,
CLIP2, NCDN, RAB9A, TES, VEGFC, FTH1, PIEZO1, TYMP, OSBPL2, SQSTM1, LRP4, RUNX3, PDCD6IP, RBM26, SOX4, DUSP10, PRSS23, FXYD5, RND3, CXCL8, ZNF43, GATA6, PIK3CD, JCHAIN, ADCY7

Decreased expression (250):
DLK1, HMGCS1, SLC5A6, LTF, BEX1, FGFR3, SERPINA1, IGFBP5, SCD, MANSC1, CNN3, COL1A2, ID4, RHOB, PCSK1, FABP7, MSMO1, FASN, PBX1, C1R, NR2F2, AKAP7, GPC3, TMEM158, FHL1,
KRT13, SPARCL1, SORD, GRIA2, FADS1, TFPI, CETN2, DHCR24, SFRP1, SLC24A3, LMO3, PTCH1, BASP1, SPARC, DNAJA3, ADD3, DHCR7, SERPINA3, NUSAP1, CTNNA2, PRKD3, SERPINE2, ASCL1, FABP1, SVIL,
TNC, SSX2IP, DCXR, ARG2, MBOAT7, ZBTB18, GSTA1, MGP, APOA2, ALDH3A1, PADI2, TBX3, CST3, PRKCA, PAH, CYB5A, SDC2, H1-10, KIF20A, ACAT2, TMT1A, GNAQ, OIP5, MAP7, RNF167,
SPC25, VTCN1, CHI3L2, LYZ, AK4, DPYSL3, SET, CEP15, OLFM1, SLC22A4, HP, CHEK2, STOM, MYBPC1, ID1, NEK2, HMMR, CDC42EP4, PRPF4, ALCAM, GABRP, TMEM38B, ACP3, DLGAP5, CCNA2,
SLC26A2, PDE4B, P3H2, OLFM4, DLG5, LTA4H, TGFBR2, ROBO1, WNT5A, ABCC4, PTK2, STEAP1, THBS4, CD300A, SERPINA6, BIRC5, SLC27A2, GLUL, CDH3, RPA3, LGR5, NHERF1, BTF3P11, SPRED2, NFIB,
SYNE2, PACSIN3, CHRDL1, RANBP1, APOC2, LAMC1, BRCA1, NME4, EPAS1, WFDC2, FMO5, SYBU, IDH2, APOA1, AMACR, GNG4, ACE2, NRN1, TSPYL5, MEN1, SUB1, FABP6, PDIA3, FBXO5, WEE1,
LRIG1, NEBL, PTTG1, CYP4F3, EMP2, CTNNAL1, PRMT1, DNAJB6, NDRG2, MERTK, UNC119B, TSPAN13, IGFBP4, PARM1, SRC, GTPBP8, CPE, COL6A3, MPZL2, C1S, SEPHS1, PPP2R5C, SQLE, RABGAP1, ORM1,
FGF13, MAOA, DIRAS3, CHKB, COQ8A, CXCL12, RMI1, PTPRN2, AKAP1, SPTSSA, CD59, PPP1R3C, CNTN1, SELENOP, STXBP2, AQP3, CXCR2, PNMA2, WWOX, CDC42EP3, RNASE6, ALDH1A2, RBPMS, GREB1, A2M,
SDHAF3, CTSK, NPTX2, ELOVL6, SERPIND1, COQ2, COPS7A, WFS1, CDC14B, HSDL2, RFC3, SLC2A3, AHSG, AGR2, LBR, NANS, ANP32A, RAD23B, ADCY3, S100A12, HMGCR, PIGB, NFATC3, CAMK2N1, PSIP1,
DRC9, SPOCK1, APOC3, SMC2, MLEC, CSRP3, DCAF11, CDH2, MMP9, STAT3, RAB27A, SPAG16, CCNF, COBLL1, TIMM17B, XRCC5, SREBF2, NDN, HELLS, PGAP3, SERPINF2, ACO1, SV2A, SF3B3, C3

Set: COLEC11
Link: https://ncbi.nlm.nih.gov/gene/78989
